Gene list: CPC013 HA1E 6H-BRD-K97764662-10.0
Species: Homo sapiens
Database: Enrichr library LINCS L1000 Chem Pert
Set type: genes differentially expressed after treatment with a drug or compound
Resource: https://clue.io/

Up-regulated or higher (40):
- MTMR7 (myotubularin related protein 7)
- PKP3 (plakophilin 3)
- PTK2B (protein tyrosine kinase 2 beta)
- ESR1 (estrogen receptor 1)
- NPY (neuropeptide Y)
- MNAT1 (MNAT1 component of CDK activating kinase)
- HUS1 (HUS1 checkpoint clamp component)
- L1CAM (L1 cell adhesion molecule)
- RNASEH2A (ribonuclease H2 subunit A)
- ASRGL1 (asparaginase and isoaspartyl peptidase 1)
- XK (X-linked Kx blood group antigen, Kell and VPS13A binding protein)
- NCR3 (natural cytotoxicity triggering receptor 3)
- NBR1 (NBR1 autophagy cargo receptor)
- LSM14A (LSM14A mRNA processing body assembly factor)
- RFPL2 (ret finger protein like 2)
- CEP104 (centrosomal protein 104)
- NOX4 (NADPH oxidase 4)
- MEIS3P1 (Meis homeobox 3 pseudogene 1)
- TGM1 (transglutaminase 1)
- PLXDC1 (plexin domain containing 1)
- CD33 (CD33 molecule)
- SNCA (synuclein alpha)
- HAVCR1 (hepatitis A virus cellular receptor 1)
- AHCYL2 (adenosylhomocysteinase like 2)
- MAP2K2 (mitogen-activated protein kinase kinase 2)
- RFX1 (regulatory factor X1)
- MT1G (metallothionein 1G)
- CCL25 (C-C motif chemokine ligand 25)
- HTR3A (5-hydroxytryptamine receptor 3A)
- VIPAS39 (VPS33B interacting protein, apical-basolateral polarity regulator, spe-39 homolog)
- COA1 (cytochrome c oxidase assembly factor 1)
- CHML (CHM like Rab escort protein)
- TM4SF1 (transmembrane 4 L six family member 1)
- SLC30A10 (solute carrier family 30 member 10)
- PPP1R14B (protein phosphatase 1 regulatory inhibitor subunit 14B)
- PPP3CB (protein phosphatase 3 catalytic subunit beta)
- INHBE (inhibin subunit beta E)
- CCNC (cyclin C)
- SLC22A1 (solute carrier family 22 member 1)
- TP53BP1 (tumor protein p53 binding protein 1)

Down-regulated or lower (23):
AMZ2, ATXN3, C9, CAPRIN1, CARMIL1, CDC40, CFAP410, CHMP6, DFFB, EFHD1, EML3, FAM120A, FAM149B1, GHRHR, GJB5, HLA-DMA, ITM2B, KDELR2, PPWD1, PROM1, SH3BP5, TIPARP, UBE3C
